Gene set: CPC004 HCC515 6H-niclosamide-10.0
Species: Homo sapiens
Database: Enrichr library LINCS L1000 Chem Pert
Set type: genes differentially expressed after treatment with a drug or compound
Resource: https://clue.io/

Up-regulated or higher (160):
AASS, ADCY2, ADCY9, ADIPOR1, AGO2, AKIRIN2-AS1, AKR1A1, AKR1C2, AKR1C3, ALDH18A1, APBA1, APEH, APOE, ARHGAP12, ARHGEF18, ARID5B, ASRGL1, ATP11A, ATP1A1, ATP1B1, ATXN10, BCKDK, BCL10, BCR, BMP10,
BTF3P11, C1orf35, C5, CACNA1D, CALU, CAPG, CAPN10, CAT, CCDC106, CCKAR, CCL25, CD244, CD8B, CDADC1, CDC5L, CDHR1, CDK10, CDK4, CELF2, CEP76, CERS4, CHRNG, CLASP2, CLCNKB, CLDN7,
COL1A1, COPS7A, COPS8, COX16, CPD, CPS1, CPS1-IT1, CRBN, CRCP, CREB1, CRKL, CST8, CYP4A11, DAG1, DAP, DCAF10, DCTD, DDB1, DDX28, DHRS7, DICER1, DNMT3L, DPT, DRD2, DTL,
DYNC2LI1, EDEM3, EIF4E, ELP4, EMC7, ENDOU, ENTREP3, EPB41L3, ERLIN1, ESR1, ETV2, EYA2, FAM53C, FBXL12, FRS2, FTSJ1, FZD3, GABRA3, GATA3, GNL3L, GRIK1, GRN, GTF2H2B, HAUS5, HDC,
HIC2, HIGD1B, HIGD2A, HLA-C, HMGXB4, HMX1, HNF4G, INO80B, IVNS1ABP, JPT2, JUN, KIF1C, KIF5C, KXD1, LDLRAP1, LIMK1, LINC03124, LOXL1, LOXL3, LRFN4, MAP2K2, MNAT1, MVB12B, NBR1, NCR3,
NDUFAF5, NOTCH1, NPAT, NQO2, OR2B2, OSBPL7, PAX4, PAX8, PHKB, PLCE1, PLP1, PLSCR2, PLXDC1, PLXNA1, PLXNB1, PTK2B, RAC2, RAP1GAP, RBM15B, RFPL2, RFX1, RHOV, RIMS2, RNASEH2A, SLC29A1,
SLC30A10, SRPK3, SYK, TANK, TKFC, TRIM13, UBQLN2, UGCG, VWA7, ZNF768

Down-regulated or lower (78):
- RETREG2 (reticulophagy regulator family member 2)
- IGFBP3 (insulin like growth factor binding protein 3)
- TFAP2A (transcription factor AP-2 alpha)
- AKR1C1 (aldo-keto reductase family 1 member C1)
- PLEKHH3 (pleckstrin homology, MyTH4 and FERM domain containing H3)
- P2RY14 (purinergic receptor P2Y14)
- CCDC40 (coiled-coil domain 40 molecular ruler complex subunit)
- ARHGAP25 (Rho GTPase activating protein 25)
- PRELP (proline and arginine rich end leucine rich repeat protein)
- CREBBP (CREB binding lysine acetyltransferase)
- PVR (PVR cell adhesion molecule)
- ACSBG1 (acyl-CoA synthetase bubblegum family member 1)
- GNAS (GNAS complex locus)
- DSCC1 (DNA replication and sister chromatid cohesion 1)
- TRAM2 (translocation associated membrane protein 2)
- AMD1 (adenosylmethionine decarboxylase 1)
- NFATC3 (nuclear factor of activated T cells 3)
- KLHDC4 (kelch domain containing 4)
- CNTNAP1 (contactin associated protein 1)
- BLNK (B cell linker)
- CD164 (CD164 molecule)
- ARID4A (AT-rich interaction domain 4A)
- NPY (neuropeptide Y)
- AURKA (aurora kinase A)
- RBCK1 (RANBP2-type and C3HC4-type zinc finger containing 1)
- CDC16 (cell division cycle 16)
- FUBP1 (far upstream element binding protein 1)
- PGRMC1 (progesterone receptor membrane component 1)
- FEV (FEV transcription factor, ETS family member)
- BLOC1S1 (biogenesis of lysosomal organelles complex 1 subunit 1)
- ALOX12 (arachidonate 12-lipoxygenase, 12S type)
- CELA2B (chymotrypsin like elastase 2B)
- KLHDC3 (kelch domain containing 3)
- DZIP3 (DAZ interacting zinc finger protein 3)
- ARTN (artemin)
- DCAF8 (DDB1 and CUL4 associated factor 8)
- CD163 (CD163 molecule)
- NPR1 (natriuretic peptide receptor 1)
- AOX1 (aldehyde oxidase 1)
- EED (embryonic ectoderm development)
- HUS1 (HUS1 checkpoint clamp component)
- HESX1 (HESX homeobox 1)
- C22orf46P (chromosome 22 open reading frame 46, pseudogene)
- DNAAF2 (dynein axonemal assembly factor 2)
- ARL1 (ARF like GTPase 1)
- ARHGAP6 (Rho GTPase activating protein 6)
- ATRX (ATRX chromatin remodeler)
- CLN5 (CLN5 lysosomal BMP synthase)
- PDE4DIP (phosphodiesterase 4D interacting protein)
- NCK2 (NCK adaptor protein 2)
- DPY19L2P2 (DPY19L2 pseudogene 2)
- CAPRIN2 (caprin family member 2)
- ZNF91 (zinc finger protein 91)
- ZNF821 (zinc finger protein 821)
- API5 (apoptosis inhibitor 5)
- ZNF862 (zinc finger protein 862)
- BAHD1 (bromo adjacent homology domain containing 1)
- CDK2AP1 (cyclin dependent kinase 2 associated protein 1)
- LINC01565 (long independently transcribed non-coding RNA 1565)
- CYP2A7P1 (cytochrome P450 family 2 subfamily A member 7 pseudogene 1)
- GFPT1 (glutamine--fructose-6-phosphate transaminase 1)
- ERG (ETS transcription factor ERG)
- FGF12 (fibroblast growth factor 12)
- ALDH6A1 (aldehyde dehydrogenase 6 family member A1)
- IL16 (interleukin 16)
- CCDC33 (coiled-coil domain containing 33)
- ALDOA (aldolase, fructose-bisphosphate A)
- CDC42 (cell division cycle 42)
- ZKSCAN5 (zinc finger with KRAB and SCAN domains 5)
- SNTB2 (syntrophin beta 2)
- ATP8B4 (ATPase phospholipid transporting 8B4 (putative))
- H4C4 (H4 clustered histone 4)
- EGFL6 (EGF like domain multiple 6)
- LPGAT1 (lysophosphatidylglycerol acyltransferase 1)
- ATP8B2 (ATPase phospholipid transporting 8B2)
- AKAP13 (A-kinase anchoring protein 13)
- WNT7A (Wnt family member 7A)
- FKBP14 (FKBP prolyl isomerase 14)
